Organism: Homo sapiens
Source: Enrichr library LINCS L1000 Chem Pert
Set type: genes differentially expressed after treatment with a drug or compound
Resource: https://clue.io/

Up-regulated or higher (50):
ABCA5 ABCA6 ACP1 ALOX5AP ARPC2 ASB4 ASRGL1 ATG9A ATP2B3 ATP6V0E1 BAG3 CCDC86 CDH3 CFLAR CHAC1 CMPK1 CXCL11 CXCR4 DICER1 DKK3 DTX2 EIF2B3 GABPB1 GCLC GOLT1B
GPATCH1 GPD2 HIC2 IFT122 IL13RA1 IL16 INO80B ITGA2 ITGA4 KATNA1 KCND3 KCNK5 LDAH MPZL1 MTMR1 NOTCH1 NR0B2 PGAM1 PPP1R14B PPP2R5D PTMA PUS7L RPA2 TANC2 TCP11L1

Down-regulated or lower (15):
- ACYP2 (acylphosphatase 2)
- ADAMTS2 (ADAM metallopeptidase with thrombospondin type 1 motif 2)
- AHCYL2 (adenosylhomocysteinase like 2)
- AKT1 (AKT serine/threonine kinase 1)
- APOC4 (apolipoprotein C4)
- ARHGAP15 (Rho GTPase activating protein 15)
- ASGR2 (asialoglycoprotein receptor 2)
- ATF7IP (activating transcription factor 7 interacting protein)
- B4GALT7 (beta-1,4-galactosyltransferase 7)
- C1orf54 (chromosome 1 open reading frame 54)
- CDKN2D (cyclin dependent kinase inhibitor 2D)
- CLDN7 (claudin 7)
- CPNE6 (copine 6)
- DR1 (down-regulator of transcription 1)
- PPP1R17 (protein phosphatase 1 regulatory subunit 17)

Set: CPC004 PC3 24H-gw 3965 hydrochloride-10.0
